# C22orf15

Organism: Homo sapiens
Source: CM4AI KOLF21J CRISPRi Gene Perturbation Atlas, Harmonizome

Up-regulated genes (214):
CAPS, PCP2, TLR7, MATCAP2, APOL6, MYBPC3, MYOM3, CD79A, CRIP3, ZNF366, IGSF21, SPHKAP, BEST3, CCR3, NOBOX, ACER1, GSTT4, BATF2, KCNH3, ROS1, PXT1, HOXB3, LCN15, PARP15, CXCL2,
ZBTB42, CCR9, BCAS1, CERKL, CLEC3A, TRUB2, SELENOK, RPL37, MLC1, SCGN, LIPJ, MLANA, TSGA13, TNIP3, NKX6-1, MPP4, HNF1A, CNTF, COL6A3, KIF26B, TARM1, CEBPE, KRT17, ENPP3, CIART,
SLC39A5, TBXT, NXPE1, OTOA, SRMS, HNF4A, EPGN, TEX55, MIP, ZNF354C, CCNB3, LOC124906892, FAM135B, CORO6, GPR146, GOLT1A, ACSM1, SMCO3, C2orf81, IQCN, TM4SF19, VWA5B2, YIPF7, GOLGA7B, E2F5,
F2RL3, PTGIR, LRRC3C, CMYA5, ITGAD, TBATA, DPRX, MAMLD1, MDM2, MKLN1, KCNE1, SCML4, TPPP, LRRC61, CDHR5, ART1, EIF3CL, LY6S, OR52N4, CTAGE15, C16orf78, PF4V1, CACNA2D4, RNF175, ZNF749,
COCH, DGKG, SPAG8, SLC46A3, RGS8, OR51M1, KBTBD6, MRLN, FPR1, IFNE, ATP6V1A, ROCK1, INTS6, HARS1, HLF, SREBF2, ZNF804A, BBS1, SPINK6, HGSNAT, SFTPB, SLCO2B1, PRDM16, SPMIP11, HS3ST5,
ABCA4, MRE11, LOX, NPAP1, OR2AG1, BDKRB1, CHRNA6, IMPA1, LTF, AAK1, TRAF3IP2, PITX2, DMRTC2, SLC32A1, LRRC72, MOBP, ZNF134, CD302, FAT1, MAMDC2, MEIOSIN, H3-7, DCT, FOXG1, POU4F1,
CHRDL2, ADGRG7, GUCY2F, OSR2, SHC4, PPP3CC, OTP, ANGPTL7, NT5DC4, GASK1B, CDH17, SAP30L, PDE6A, ZC3H11B, PRR35, MDK, LRRD1, ERVW-1, GAD2, CCNI, PDE1B, CABLES1, NRXN2, TAL2, TRPC5OS,
DNTT, BSND, ATP11A, HES3, FAM234B, TIMP4, TUBA3E, BLMH, CTRB1, DIS3L, IFTAP, NEUROD1, NKX6-2, VAMP2, FOXI2, VNN2, TBPL2, CD226, SDR16C5, LMO1, DNAJC5B, C13orf46, TBC1D2B, FXYD5, RSPH10B,
SCG2, UCP1, GRHL1, TRIM31, TSPYL6, OR56B1, PLA2G10, IL22RA1, PROB1, FGF17, A3GALT2, SULT1E1, MAGEA11, FOXP2
